Gene list: CXCL13
Organism: Homo sapiens
Source: Harmonizome dataset LINCS L1000 CMAP CRISPR Knockout Consensus Signatures
Set type: gene perturbation
Association: gene-gene associations by differential expression of gene A following perturbation of gene B
Measurement: gene expression by L1000 assay
chemokine (C-X-C motif) ligand 13. B lymphocyte chemoattractant, independently cloned and named Angie, is an antimicrobial peptide and CXC chemokine strongly expressed in the follicles of the spleen, lymph nodes, and Peyer's patches. It preferentially promotes the migration of B lymphocytes (compared to T cells and macrophages), apparently by stimulating calcium influx into, and chemotaxis of, cells expressing Burkitt's lymphoma receptor 1 (BLR-1). It may therefore function in the homing of B lymphocytes to follicles. [provided by RefSeq, Oct 2014] (NCBI Entrez Gene Database, 10563)
Link: https://ncbi.nlm.nih.gov/gene/10563

Increased expression (250):
FIS1, CA2, RRS1, ADO, CSTA, CST3, CXCL13, HNMT, SERPINA1, ABLIM1, SERPINB5, TRIM22, DDX21, F5, SELL, DEFB1, C3, CARMIL1, DNAJA3, CYP4B1, RBBP4, AZIN1, EPCAM, SRC, TM4SF1,
ALDH5A1, WDR7, EIF2S3, EGR2, SERPINA3, TADA2A, SLC4A4, AK4, AGPS, CTSZ, BTG2, SLC22A4, MICAL2, AKR1C3, PRNP, GPX2, FXYD3, AQP1, RASSF2, ITGA6, LYZ, HSPD1, SORD, PSMC3, RIPK2,
PER2, CLEC4A, EPS8, AMIGO2, CYB5A, TRAM1, CDC42, AP1S1, TSPAN8, ACTA2, NEBL, TSPAN1, GABRP, MRPL19, BIRC3, S100A2, KCNN4, SAMHD1, ALDH1A1, TACSTD2, IPO7, LEPROT, AXL, ASAP1, LAMC2,
RGCC, ESRP1, FERMT1, AP2B1, RNASET2, SPRED2, TXNL1, ME2, SSR3, DCBLD2, SELE, ADIRF, ASRGL1, SHTN1, TNFSF10, CD93, SET, RARRES1, MOCOS, NT5E, SERPINA5, EHF, SLC6A14, EXOC5, TBL1XR1,
CSF2RB, CKS2, CCR7, RRAGA, SLC30A1, ADAM28, UCHL1, ZNF24, TGFBR2, TPGS2, ID4, ERAP1, DMAC2L, NMD3, RNF138, CDKN1A, FCER1A, ALDH7A1, MS4A3, KLK10, FBL, SRSF1, RGS10, TMEM230, AP1S2,
COPS7A, CCR2, MUC5AC, MS4A6A, B4GALT4, FN1, CDH1, EIF5, NDC1, EIF5A, ZBTB16, SERPINB9, RRAD, AHCY, DLST, SSPN, NME1, DHRS3, STX12, IGSF6, SH3BP4, CTSH, MAST4, PLCB4, GNAQ,
ZMAT3, BAG3, LMBRD1, FA2H, SEH1L, KLF6, SERPINB1, COPS5, LRRFIP1, ASCL1, LXN, SERPINB8, SELENOT, MAFF, EIF3I, SFRP1, MNDA, BFAR, SMAD4, SMAD2, FZD6, APEX1, SOX9, PLEKHF2, NXT1,
VAMP8, ABCF2, DCTN4, ENSA, EMP1, TCIM, IL6ST, DEPP1, TRIB2, ELL2, SERPINF1, CDC42SE1, C8orf33, GNA13, TFCP2L1, HERPUD1, ACTR10, ITGB3, TAGLN2, MAOB, CD200, LAMP3, FABP5, SLC17A5, SPRR3,
EEF1D, ABCG2, TAF10, NSFL1C, IER3, RPS26, GATM, ARPC1A, NOLC1, CANX, UCK2, CLNS1A, TOX3, KIAA0040, RAB32, CTNNB1, RNASE6, SYBU, ELOVL5, FAS, SLC15A2, CTTN, MECOM, BHLHE41, CPM,
EYA2, CLDN8, OXA1L, KDSR, AGTR1, THBD, KIF5C, GRAMD2B, GIMAP4, RNF14, HAL, IRF8, HOMER2, IL1RN, ANXA1, CTSS, HMGA2, CLDN10, BMAL2, SLC39A9, MT2A, GPX1, FOXO1, GLUD2, CCNG1

Decreased expression (249):
HS2ST1 RTN2 PCP4 HSPB1 CLEC2B TDO2 TMEM158 RNF167 ACADVL PAFAH1B1 TGFB1 QPRT LAMB1 PDGFRA MEIS2 CLDN3 PIEZO1 BCHE CRABP2 CD320 TNNT1 ECM1 RAB8A GPNMB TENM3
SOCS2 MMP2 COL6A2 IFITM2 IFITM3 CXCL14 P3H2 MMP1 TSPAN12 AKAP8 ANO3 BGN PFKL NR3C1 NXN BASP1 KIF20A LY6E BRCA1 TXNIP TAX1BP3 LCN2 FZD2 AURKB H1-2
LSS ABCA2 DEGS1 ENO3 COL6A1 ASS1 SRD5A1 S100A8 SDHAP1 PLXND1 PDE4A DES LPCAT1 ENG CRABP1 REEP1 HERC5 UBE2G1 SLC38A10 NR2F1 DLK1 SLC7A5 MEF2C SMYD3 NDRG1
SPON2 MAZ CTH SLC16A6 ADGRA3 TECR DGCR8 PRRC2A IFI44 ISYNA1 TOP2A RND3 METRN RCAN2 RBPMS TARDBP CSRP2 HOMER3 MAP7 ARHGAP33 SDHA ACTC1 KANK2 IL13RA2 POLR2A
PLCB3 IFITM1 FSTL1 ZZEF1 PLEKHM1 ZIC1 CHST12 GPR88 HMG20B RNF43 SF3B4 TK1 STAB1 GLS COX8A MAPK8IP3 G6PD MAGED1 NIBAN1 SMC6 EHD2 PRUNE2 PDE2A GSDMB TPSAB1
GNAS ADGRF5 USP32P2 SLC4A2 DNMT3B YKT6 EGFL7 VPS72 HAUS3 VTCN1 IKZF1 PDLIM3 EML3 CADM1 DGKZ TRIB3 MPRIP NPY DDR2 ATP2A3 SGSM2 LGALS1 TCEA2 CITED2 ABHD6
ADD3 PKM PILRB DEFA5 SLC35E2B EXT1 IPO13 ENPEP FRZB CBR4 MBOAT2 SC5D NAMPT MTRR ESPL1 ANGPTL4 SCG5 MFAP2 SUPV3L1 NUMA1 BMI1 TENT4A GUSB SHOX2 GEM
CCNA2 HACL2 IGF2BP3 SCAMP4 AQP3 PTP4A3 KIF11 CYP1B1 NBPF10 SLC25A4 TARS1 NECTIN3 NEFM ATP8A1 RRAGD KIF15 MAPKBP1 CTSD ACTA1 GBA3 TAC1 TMEM45A DVL2 INTS1 MEST
NOTCH2NLA NPLOC4 COLEC12 CDK5RAP3 COL1A2 XPNPEP1 APMAP SERHL2 BIN1 ICE1 NPC1 CCND2 DDX11 CEP15 DLX2 PAX6 SLC38A1 SLIT2 NREP GSE1 CLUH PSD3 SELENOP TRPM4 LMNB2
DMXL2 NID2 NAPA EFNB2 SPRY1 ADCY9 ABHD17A P4HTM GOLGA8H SEPTIN10 SLC75A1 CTNND1 FBXL7 HOXC10 PMP22 PHGDH MINK1 GOLGA8A FXR2 ZEB1 ARHGDIB CAMP SIPA1 BANP
